Organism: Homo sapiens
Source: Enrichr library Proteomics Drug Atlas 2023
Set type: proteins whose abundance changes after treatment with a compound
Resource: https://www.nature.com/articles/s41587-022-01539-0

Up-regulated or higher (148):
- NECAB3 (N-terminal EF-hand calcium binding protein 3)
- EIF4EBP2 (eukaryotic translation initiation factor 4E binding protein 2)
- ESAM (endothelial cell adhesion molecule)
- PSIP1 (PC4 and SRSF1 interacting protein 1)
- DGAT1 (diacylglycerol O-acyltransferase 1)
- EYS (EGF-like photoreceptor maintenance factor)
- FGGY (FGGY carbohydrate kinase domain containing)
- DBF4 (DBF4-CDC7 kinase regulatory subunit)
- BRD7 (bromodomain containing 7)
- GABARAPL2 (GABA type A receptor associated protein like 2)
- ERCC6L2 (ERCC excision repair 6 like 2)
- ESCO1 (establishment of sister chromatid cohesion N-acetyltransferase 1)
- NEU3 (neuraminidase 3)
- HOXB7 (homeobox B7)
- ZNF483 (zinc finger protein 483)
- SLC38A5 (solute carrier family 38 member 5)
- RPL26 (ribosomal protein L26)
- RFTN1 (raftlin, lipid raft linker 1)
- CSNK1G3 (casein kinase 1 gamma 3)
- NTN1 (netrin 1)
- EMB (embigin)
- SAV1 (salvador family WW domain containing protein 1)
- BCL9 (BCL9 transcription coactivator)
- APOE (apolipoprotein E)
- MKNK2 (MAPK interacting serine/threonine kinase 2)
- SCD (stearoyl-CoA desaturase)
- C2CD4C (C2 calcium dependent domain containing 4C)
- COMMD9 (COMM domain containing 9)
- ICAM5 (intercellular adhesion molecule 5)
- TNFRSF21 (TNF receptor superfamily member 21)
- ERMARD (ER membrane associated RNA degradation)
- NOP10 (NOP10 ribonucleoprotein)
- NAT9 (N-acetyltransferase 9)
- EIF5A2 (eukaryotic translation initiation factor 5A2)
- RITA1 (RBPJ interacting and tubulin associated 1)
- TMEM175 (transmembrane protein 175)
- TRIM44 (TRIM family member 44)
- DTNB (dystrobrevin beta)
- RARA (retinoic acid receptor alpha)
- NDUFA6 (NADH:ubiquinone oxidoreductase subunit A6)
- PLCL2 (phospholipase C like 2)
- CYP51A1 (cytochrome P450 family 51 subfamily A member 1)
- HMGCR (3-hydroxy-3-methylglutaryl-CoA reductase)
- GALNT18 (polypeptide N-acetylgalactosaminyltransferase 18)
- CRCP (CGRP receptor component)
- MSMO1 (methylsterol monooxygenase 1)
- SNX33 (sorting nexin 33)
- E2F7 (E2F transcription factor 7)
- CTNNAL1 (catenin alpha like 1)
- TPK1 (thiamin pyrophosphokinase 1)
- DCLRE1B (DNA cross-link repair 1B)
- TPST2 (tyrosylprotein sulfotransferase 2)
- CLK1 (CDC like kinase 1)
- MAP1LC3B2 (microtubule associated protein 1 light chain 3 beta 2)
- KMT5B (lysine methyltransferase 5B)
- ZNF362 (zinc finger protein 362)
- RAB11A (RAB11A, member RAS oncogene family)
- PLEKHB2 (pleckstrin homology domain containing B2)
- HMGCS1 (3-hydroxy-3-methylglutaryl-CoA synthase 1)
- PDRG1 (p53 and DNA damage regulated 1)
- F3 (coagulation factor III, tissue factor)
- MRFAP1 (Morf4 family associated protein 1)
- TFAP2A (transcription factor AP-2 alpha)
- MADD (MAP kinase activating death domain)
- COPRS (coordinator of PRMT5 and differentiation stimulator)
- FLII (FLII actin remodeling protein)
- MEX3C (mex-3 RNA binding family member C)
- ABCD4 (ATP binding cassette subfamily D member 4)
- PRUNE2 (prune homolog 2 with BCH domain)
- SYDE1 (synapse defective Rho GTPase activating protein 1)
- GNG5 (G protein subunit gamma 5)
- SPCS1 (signal peptidase complex subunit 1)
- FBH1 (F-box DNA helicase 1)
- CFAP97 (cilia and flagella associated protein 97)
- SMOX (spermine oxidase)
- JAK2 (Janus kinase 2)
- LAMB2 (laminin subunit beta 2)
- TNFRSF6B (TNF receptor superfamily member 6b)
- EVI5 (ecotropic viral integration site 5)
- PVR (PVR cell adhesion molecule)
- SQLE (squalene epoxidase)
- FUNDC1 (FUN14 domain containing 1)
- CPNE8 (copine 8)
- HRAS (HRas proto-oncogene, GTPase)
- LYST (lysosomal trafficking regulator)
- RASSF3 (Ras association domain family member 3)
- NHSL1 (NHS like 1)
- RFLNB (refilin B)
- RFX2 (regulatory factor X2)
- AOC1 (amine oxidase copper containing 1)
- FBXL6 (F-box and leucine rich repeat protein 6)
- BMPR1A (bone morphogenetic protein receptor type 1A)
- MYNN (myoneurin)
- ZSCAN5A (zinc finger and SCAN domain containing 5A)
- TTC14 (tetratricopeptide repeat domain 14)
- VIM (vimentin)
- XRCC2 (X-ray repair cross complementing 2)
- HIVEP2 (HIVEP zinc finger 2)
- FDFT1 (farnesyl-diphosphate farnesyltransferase 1)
- SLC23A2 (solute carrier family 23 member 2)
- FADS1 (fatty acid desaturase 1)
- TPM4 (tropomyosin 4)
- MIGA2 (mitoguardin 2)
- SLC31A1 (solute carrier family 31 member 1)
- F8 (coagulation factor VIII)
- ARHGAP45 (Rho GTPase activating protein 45)
- BSG (basigin (Ok blood group))
- OBSL1 (obscurin like cytoskeletal adaptor 1)
- LIME1 (Lck interacting transmembrane adaptor 1)
- CYBA (cytochrome b-245 alpha chain)
- GRAMD1A (GRAM domain containing 1A)
- RPL37A (ribosomal protein L37a)
- PRSS8 (serine protease 8)
- NHSL3 (NHS like 3)
- NABP1 (nucleic acid binding protein 1)
- PTPN18 (protein tyrosine phosphatase non-receptor type 18)
- SLC7A6 (solute carrier family 7 member 6)
- STK17A (serine/threonine kinase 17a)
- BRSK2 (BR serine/threonine kinase 2)
- PIP5K1C (phosphatidylinositol-4-phosphate 5-kinase type 1 gamma)
- ANKEF1 (ankyrin repeat and EF-hand domain containing 1)
- BORA (BORA aurora kinase A activator)
- FARP2 (FERM, ARH/RhoGEF and pleckstrin domain protein 2)
- TTLL4 (tubulin tyrosine ligase like 4)
- SESN1 (sestrin 1)
- COL17A1 (collagen type XVII alpha 1 chain)
- MGA (MAX dimerization protein MGA)
- TIMP2 (TIMP metallopeptidase inhibitor 2)
- CCNQ (cyclin Q)
- FGF2 (fibroblast growth factor 2)
- RBFA (ribosome binding factor A)
- PRKX (protein kinase cAMP-dependent X-linked catalytic subunit)
- BTBD9 (BTB domain containing 9)
- FAM135A (family with sequence similarity 135 member A)
- SUPT3H (SPT3 homolog, SAGA and STAGA complex component)
- METTL22 (methyltransferase 22, Kin17 lysine)
- TP73 (tumor protein p73)
- IFITM3 (interferon induced transmembrane protein 3)
- LRIG3 (leucine rich repeats and immunoglobulin like domains 3)
- SPIN4 (spindlin family member 4)
- DNAH1 (dynein axonemal heavy chain 1)
- MBOAT2 (membrane bound glycerophospholipid O-acyltransferase 2)
- RBX1 (ring-box 1)
- CMPK2 (cytidine/uridine monophosphate kinase 2)
- SSH2 (slingshot protein phosphatase 2)
- TTC31 (tetratricopeptide repeat domain 31)
- CCDC170 (coiled-coil domain containing 170)
- SYTL2 (synaptotagmin like 2)

Down-regulated or lower (143):
- SORBS1 (sorbin and SH3 domain containing 1)
- KDELR3 (KDEL endoplasmic reticulum protein retention receptor 3)
- CERS4 (ceramide synthase 4)
- TMUB1 (transmembrane and ubiquitin like domain containing 1)
- SERAC1 (serine active site containing 1)
- CCDC91 (coiled-coil domain containing 91)
- IFI35 (interferon induced protein 35)
- CNTRL (centriolin)
- GATD1 (glutamine amidotransferase class 1 domain containing 1)
- RABEP2 (rabaptin, RAB GTPase binding effector protein 2)
- DOCK4 (dedicator of cytokinesis 4)
- TWSG1 (twisted gastrulation BMP signaling modulator 1)
- AUNIP (aurora kinase A and ninein interacting protein)
- GABPB2 (GA binding protein transcription factor subunit beta 2)
- KIAA1958 (KIAA1958)
- NR4A1 (nuclear receptor subfamily 4 group A member 1)
- UBAP1 (ubiquitin associated protein 1)
- HDDC3 (HD domain containing 3)
- ZYX (zyxin)
- RNF130 (ring finger protein 130)
- GPAM (glycerol-3-phosphate acyltransferase, mitochondrial)
- GPR108 (G protein-coupled receptor 108)
- POLE4 (DNA polymerase epsilon 4, accessory subunit)
- BCL10 (BCL10 immune signaling adaptor)
- DAAM1 (dishevelled associated activator of morphogenesis 1)
- CFAP57 (cilia and flagella associated protein 57)
- TMT1A (thiol methyltransferase 1A)
- RBL2 (RB transcriptional corepressor like 2)
- GPD1 (glycerol-3-phosphate dehydrogenase 1)
- TIPIN (TIMELESS interacting protein)
- NF1 (neurofibromin 1)
- JUN (Jun proto-oncogene, AP-1 transcription factor subunit)
- BAG4 (BAG cochaperone 4)
- PIP (prolactin induced protein)
- POLR1D (RNA polymerase I and III subunit D)
- SNCA (synuclein alpha)
- GAB1 (GRB2 associated binding protein 1)
- METTL25 (methyltransferase like 25)
- FAM53C (family with sequence similarity 53 member C)
- NUDT18 (nudix hydrolase 18)
- RASSF2 (Ras association domain family member 2)
- CCDC85C (coiled-coil domain containing 85C)
- PHETA1 (PH domain containing endocytic trafficking adaptor 1)
- NR1D2 (nuclear receptor subfamily 1 group D member 2)
- KIAA1210 (KIAA1210)
- PSMB9 (proteasome 20S subunit beta 9)
- SIRT3 (sirtuin 3)
- SMO (smoothened, frizzled class receptor)
- BBS7 (Bardet-Biedl syndrome 7)
- UBE2G2 (ubiquitin conjugating enzyme E2 G2)
- CAND2 (cullin associated and neddylation dissociated 2 (putative))
- FAM177A1 (family with sequence similarity 177 member A1)
- ACVR2A (activin A receptor type 2A)
- ZSCAN20 (zinc finger and SCAN domain containing 20)
- PPP1R16A (protein phosphatase 1 regulatory subunit 16A)
- SLC25A38 (solute carrier family 25 member 38)
- MVB12B (multivesicular body subunit 12B)
- YIPF1 (Yip1 domain family member 1)
- DXO (decapping exoribonuclease)
- TIFA (TRAF interacting protein with forkhead associated domain)
- PEX2 (peroxisomal biogenesis factor 2)
- SIDT2 (SID1 transmembrane family member 2)
- PSMC1 (proteasome 26S subunit, ATPase 1)
- TNNI3 (troponin I3, cardiac type)
- TMSB10 (thymosin beta 10)
- FBXL8 (F-box and leucine rich repeat protein 8)
- CNNM1 (cyclin and CBS domain divalent metal cation transport mediator 1)
- BORCS7 (BLOC-1 related complex subunit 7)
- STMN1 (stathmin 1)
- GCC1 (GRIP and coiled-coil domain containing 1)
- MGAT4B (alpha-1,3-mannosyl-glycoprotein 4-beta-N-acetylglucosaminyltransferase B)
- ZMYM6 (zinc finger MYM-type containing 6)
- PNKD (PNKD metallo-beta-lactamase domain containing)
- HEXIM2 (HEXIM P-TEFb complex subunit 2)
- SPATA7 (spermatogenesis associated 7)
- SLC25A23 (solute carrier family 25 member 23)
- SEMA3B (semaphorin 3B)
- NRP1 (neuropilin 1)
- ZNF555 (zinc finger protein 555)
- ARL4A (ARF like GTPase 4A)
- NGFR (nerve growth factor receptor)
- BAHD1 (bromo adjacent homology domain containing 1)
- CEP85 (centrosomal protein 85)
- XRCC5 (X-ray repair cross complementing 5)
- ZNF175 (zinc finger protein 175)
- ADCY6 (adenylate cyclase 6)
- WTAP (WT1 associated protein)
- IGFBP3 (insulin like growth factor binding protein 3)
- COQ4 (coenzyme Q4)
- MISP3 (MISP family member 3)
- TCP11L1 (t-complex 11 like 1)
- SIAH2 (siah E3 ubiquitin protein ligase 2)
- PIM3 (Pim-3 proto-oncogene, serine/threonine kinase)
- KAZN (kazrin, periplakin interacting protein)
- RABEP1 (rabaptin, RAB GTPase binding effector protein 1)
- PTBP1 (polypyrimidine tract binding protein 1)
- BHLHA15 (basic helix-loop-helix family member a15)
- USP42 (ubiquitin specific peptidase 42)
- NCOA1 (nuclear receptor coactivator 1)
- PTP4A1 (protein tyrosine phosphatase 4A1)
- ZNF611 (zinc finger protein 611)
- ADIRF (adipogenesis regulatory factor)
- TUFT1 (tuftelin 1)
- TSC22D2 (TSC22 domain family member 2)
- ARHGAP44 (Rho GTPase activating protein 44)
- JPT2 (Jupiter microtubule associated homolog 2)
- BLOC1S3 (biogenesis of lysosomal organelles complex 1 subunit 3)
- ZSWIM9 (zinc finger SWIM-type containing 9)
- KIAA0232 (KIAA0232)
- ZNF264 (zinc finger protein 264)
- AZI2 (5-azacytidine induced 2)
- SCNM1 (sodium channel modifier 1)
- CCDC158 (coiled-coil domain containing 158)
- SAXO6 (stabilizer of axonemal microtubules 6)
- ZNF724 (zinc finger protein 724)
- CABLES2 (Cdk5 and Abl enzyme substrate 2)
- CLIC6 (CLIC family member 6)
- H3-3A (H3.3 histone A)
- RWDD2B (RWD domain containing 2B)
- IKBKG (inhibitor of nuclear factor kappa B kinase regulatory subunit gamma)
- PRKCSH (PRKCSH beta subunit of glucosidase II)
- TRIP11 (thyroid hormone receptor interactor 11)
- GSTM5 (glutathione S-transferase mu 5)
- HERPUD1 (homocysteine inducible ER protein with ubiquitin like domain 1)
- PKM (pyruvate kinase M1/2)
- ACTBL2 (actin beta like 2)
- THBS2 (thrombospondin 2)
- ZNRF1 (zinc and ring finger 1)
- RCN1 (reticulocalbin 1)
- CYP1A1 (cytochrome P450 family 1 subfamily A member 1)
- EVI5L (ecotropic viral integration site 5 like)
- UBL4A (ubiquitin like 4A)
- ADCY9 (adenylate cyclase 9)
- MT1F (metallothionein 1F)
- ATP5IF1 (ATP synthase inhibitory factor subunit 1)
- AXIN2 (axin 2)
- MT1X (metallothionein 1X)
- TCF7 (transcription factor 7)
- SDCCAG8 (SHH signaling and ciliogenesis regulator SDCCAG8)
- MAP3K11 (mitogen-activated protein kinase kinase kinase 11)
- LCP1 (lymphocyte cytosolic protein 1)
- KCNAB2 (potassium voltage-gated channel subfamily A regulatory beta subunit 2)
- PDE6D (phosphodiesterase 6D)

Set: GNE-9605
